SA-1473405
Homo sapiens, Enrichr library LINCS L1000 Chem Pert Consensus Sigs

Set type: genes differentially expressed after treatment with a drug or compound
Resource: https://maayanlab.cloud/sigcom-lincs/#/Download

Up-regulated or higher (249):
ABCC4 ACSL1 ADAMDEC1 ADO AHR AKAP7 AKT1 AKT3 AOC3 ASB9 ASPN ATOX1 ATP5ME ATP6V1B2 BCHE BCL2A1 BEX1 BID C7 CALD1 CCL19 CCL4 CCL5 CCN1 CCNA2
CCNB2 CCND1 CCR2 CD8A CD99 CDC42EP3 CDC45 CDK2 CDK2AP1 CDKN3 CEACAM6 CENPF CHMP2A CHRDL1 CLEC11A CLIC5 CMTM6 CNIH4 COL10A1 COL11A1 COL15A1 COL5A2 CR2 CRIP2 CTSH
CUX2 CXADR CXCL11 CXCL13 CXCL9 CYCS CYP4A11 CYP4B1 DEGS1 DKK2 DMXL2 DPYD DPYSL3 DTL DTX4 ECT2 EGFL6 EGR2 EHF EIF1AY EPHA3 ESR1 F2R FBXO5 FCN1
FGF13 FGL2 FIS1 FOXA1 FOXF1 FXYD3 G3BP1 GAS1 GATA3 GBP1 GCH1 GDF15 GGCT GHR GNAI1 GNAS GNG10 GNG11 GNPTAB GPNMB GPR171 GPR18 GREB1 GREM1 GRHL2
GTSE1 GZMB HJURP HMG20B HMMR HOPX HOXB6 ICAM1 IDO1 IGFBP2 IL7R IRS2 ISL1 ITGA4 ITGAE ITK JPT1 KCNN2 KCNS3 KCTD12 KIF11 KIF18A KIF20A KIF23 KIF5C
KLK2 KLK3 KRT18 KRT7 LCK LEF1 LIMS1 LSM5 LUM MAD2L1 MAGEA12 MAGEA3 MAGEA6 MAGEB2 MARCKS MEIS1 MGAT2 MGP MKI67 MNDA MS4A1 MSLN MSMB MT1E MT1X
MUC16 MYBL1 MYCL NCAPG2 NDC80 NEK2 NPY NR2F6 NVL OIP5 OSBPL8 PARP2 PBK PBX1 PCNA PCNX4 PDCD5 PDE10A PDGFC PDLIM2 PLA1A PLA2G7 PLCB4 PLEKHF2 PNMA8A
POLE2 PPP3CA PRAME PRC1 PRKAR2B PRKCB PTDSS1 PTGER2 PTGER3 QPCT RAB11A RAB38 RAB3B RACGAP1 RARRES2 RFC3 RGS1 RGS10 RIPOR2 RMI1 RNF130 RPS26 RRS1 RTN1 SAMSN1
SAP30 SCG2 SEC23A SEMA3C SERPINA5 SFTPA2 SGK1 SH2B3 SLC24A3 SLC39A8 SMS SNRPE SNX10 SOX17 SPARC SPC25 SPOCK1 SPON1 SRD5A1 STAT1 STEAP1 STMN1 SUCLG2 SYT1 TARP
TDRD12 TFCP2 THBS1 THOC7 TIMELESS TIMP1 TLR4 TMEM123 TNFSF4 TOX3 TPSAB1 TPSB2 TRIM14 TRIP13 TUBB6 TYMS UBE2E3 UBE2S UBR7 VCAN VIM WASHC4 WT1 ZDHHC11

Down-regulated or lower (246):
ABCC3, ABCG1, ABCG2, ABHD4, ACAA2, ACSS3, ACTC1, ADAM28, ADAMTS5, ADM, AGT, AK1, AKR1B10, AKR1C1, AKR1C2, AKR1C3, AMPD3, ANKRD12, AQP1, AQP3, AREG, ARHGEF28, ARMCX3, ASNS, ATF4,
BCL3, BLVRB, C5, CA12, CA2, CADM1, CALML3, CAMP, CAPRIN2, CD59, CDC25B, CDK7, CDKN2A, CEMIP, CFI, CGA, CHAC1, CHI3L1, CHI3L2, CHIC2, CHPT1, CHST15, CITED2, CLTB, CLU,
COG2, CREB3L2, CRLF1, CRYAB, CSF1, CTSZ, CX3CR1, CXCL14, DDIT3, DDIT4, DEPP1, DEPTOR, DHDDS, DKK1, DMBT1, DNAJB2, DNAJB9, DNAJC1, DUSP5, EFHD1, EFNA1, EMC3, ERAP1, F2RL1, FABP4,
FABP5, FABP7, FAM117A, FCGBP, FGF1, FGFBP1, FHL2, FNDC3B, FOLR2, FOXC1, FST, GALNT6, GAP43, GATM, GJA1, GPC3, GPM6B, GPX2, GPX3, GRN, HBB, HBD, HDDC2, HEY1, HK2,
HMOX1, HP, HSPA2, HSPA6, ID1, IFITM1, IGFBP4, IGFBP6, IGLL1, IGSF1, IL17RB, INHBB, ISG20, ITFG1, ITGB4, JAG1, JUNB, KAZN, KCNJ16, KIT, KLF3, KLHL21, KRT14, KRT16, KRT17,
KRT23, LBP, LCN2, LEPROT, LPAR1, LTF, LYPD3, LYVE1, MAN2A1, MAP1A, MAP1LC3B, MET, MFAP2, MMP7, MUC5AC, NAV2, NBPF10, NDRG1, NEU1, NOTCH1, NPC1, NRCAM, NTRK2, NUPR1, OBSL1,
OGA, PCDH9, PCSK1N, PDLIM4, PHYH, PIM1, PLA2G2A, PLAAT3, PLCD1, PLEKHA4, PLEKHB1, PLIN2, PLLP, PLPP3, PLTP, PLVAP, PMAIP1, POLR2B, PPARD, PROM1, PSMB8, PTN, PTPRZ1, PTX3, RAB14,
RABGAP1, RAP2A, RASL11B, RBP4, RCAN1, RELB, REXO2, RGCC, RHOBTB3, RIOK3, RNASET2, RUNX1, S100P, SCRG1, SDC2, SEL1L3, SELENOP, SERPINB1, SERPINB5, SERPINE2, SERPINH1, SH3BGR, SIK3, SLC29A1, SLC2A1,
SLC2A10, SLC2A5, SLC38A1, SLC39A14, SLC3A2, SLCO4A1, SLN, SOD2, SOX10, SOX9, SPATA20, SPP1, SQSTM1, STC2, SULT1A1, SULT1A2, TAGLN, TCN1, TECR, TF, TFF3, THBD, TIMM22, TIPARP, TM4SF1,
TPBG, TPD52L1, TRIM29, TSC22D3, TSKU, TSPAN5, TTYH1, TUBA4A, TUBB2B, TXNIP, UGT2B28, VAMP8, VPS35, VWA5A, WIPI1, WSB1, YPEL5, ZBTB43, ZC3H12A, ZFP36L2, ZIC1
